Organism: Homo sapiens
Source: Harmonizome dataset CM4AI KOLF21J CRISPRi Gene Perturbation Atlas
Set type: gene perturbation
Association: gene-gene perturbation associations by differential expression of gene A following perturbation of gene B
Measurement: gene expression by RNA-seq

Increased expression (260):
TRPV3, KRT72, PRDM16, FMO2, KRT86, MYO1A, ASGR2, HMX2, AIPL1, FAM181B, TNFSF9, GNRH2, PLK5, F7, GUCY2D, DRP2, PTGER1, PIRT, TAF9B, RGPD4, KIAA2012, CRX, MEIKIN, RTP4, ABCA4,
EBI3, OR5A1, HIGD1C, GALP, ZC2HC1B, TMEM52B, ZC3H11B, GLB1L, ASCL3, ASCL2, SMCO1, FGF9, RXRG, STMN4, YIPF7, DEFB105A, SPAG6, SLC10A6, OTOF, ALDOB, EMCN, SGCZ, POPDC2, CXCL2, PRR4,
PCDHB11, LIPK, ATP13A5, TAS1R1, FPR1, TAS2R3, NRN1, LRRC73, SLC6A18, COL20A1, TUBA3D, CLDN5, CFAP45, APOBEC4, AWAT1, IL1R1, FAM178B, OLAH, AXDND1, THPO, FAM43B, PTGDR2, MYO7B, GPR85, SLC25A47,
ZNF441, UCP1, SLC15A5, FETUB, NFAM1, DIRAS3, ARSF, GCKR, THRSP, PDZD9, HYAL4, MAP3K7CL, CHRND, ZNF208, SDR16C5, OR52A5, PPARG, PRSS41, CCPG1, ZNF467, TNNT3, GRAP, CDHR4, C22orf42, SMIM43,
VWA3B, LYL1, VWA7, TEKT2, PDF, ZCCHC12, KLK12, KLK4, ENTPD2, HSD17B1, TENT5D, IQCN, PEAK3, GOLGA6C, OAZ3, TDRD10, CD52, CTTNBP2NL, CLEC4G, CBX8, KLK2, H2BK1, ZC3H11D, MEIS2, ALOX12B,
SPMIP9, CATSPERT, SFTA2, EOMES, MB, GOLGA8N, PHOX2A, ART4, CITED1, NAT2, SERPINB3, VSTM1, LRRC8C-DT, CRYBA1, ZC3H12D, COL9A2, FAM240A, INCA1, TMPPE, GSC2, PPP1R14C, IL17C, HHIPL2, FUT3, VEGFD,
DCSTAMP, SLC30A10, USP17L7, ACAD10, AMER2, MAEL, TECRL, GLT6D1, GPBAR1, ASAH2, PHF24, OXER1, CFAP65, SMIM41, SMIM38, THEM4, LRRC38, TRAM1L1, ALLC, PTCRA, ANKRD33, CCN5, KCNK9, BCL6B, ENDOU,
CCNP, PCDHGB4, CFAP97D1, MPIG6B, LCT, CERS3, PCDH12, S100Z, CFAP119, ZNF703, KCNS2, CSTA, GARIN5B, LRRC8E, ST3GAL6, C1QTNF2, TMEM221, EFNA2, ARHGEF38, C6orf132, GNG7, KIAA1614, SPDL1, CERS6, WDR81,
HEATR3, USP25, SOX15, RGPD8, RAB35, RUBCNL, CEP44, MRPS34, SRGAP2B, UPK3A, EPG5, CTPS2, LRRC19, SPAG4, ALDH16A1, CHMP1B, AIP, NR4A2, HSF5, SH2D6, RARA, ECT2, FGD5, AGPAT5, CWC25,
UROS, KGD4, ADAMTSL3, UNC5D, TMEM37, ARMCX3, SETD1A, CDK7, NDUFB2, DCHS2, IGSF9B, ZFPM1, C22orf15, OPLAH, CSRNP1, MAPK8IP2, SHROOM1, EXO1, MRPS28, MKRN2, CTNNA1, SLC39A14, LRIG1, NOMO3, ZDHHC17,
SACK1F, PPM1M, ZSCAN22, CLTRN, RCAN3, HFM1, RPA3, GFM1, QARS1, USP51

Decreased expression (132):
NCAN C17orf78 PLN PADI6 FRMPD3 MFN1 CATSPERQ FITM2 FAM53A LIMS2 DPEP3 STYXL2 GGTA1 CEBPE GRID1 WFDC13 ARHGEF28 MICAL2 CFAP70 ZC3H11A SLC16A13 CD163L1 UGT1A8 ZNF436 AADACL3
SLC35D3 OAS3 MS4A15 FAM216B TMEM236 POU2AF3 EIF4E1B C19orf44 CD200R1 TAFA3 MXRA5 FLRT3 C2CD4C RIPPLY2 DPH1 FAM240C DNAAF19 SLC47A2 MCAT ZNF415 GAL3ST4 FAM89B LUZP2 SPARC FSTL1
GGT1 HM13 IPO4 DYNC2H1 ZNF799 FN3KRP BYSL CRBN SRA1 BMP2 NOXRED1 NUAK2 TPGS1 GPN3 PCED1B NPRL2 PPFIA4 ZDHHC19 TMEM272 HSD17B3 MOGAT1 KIAA1217 FMNL3 DTX2 RBM19
ZNF277 DSP BRWD1 PLEKHB1 POLR1F PODXL2 ATP5PB MAPT PCDHB2 LYPD1 TLCD2 STPG2 H2AC4 UPF3B SUSD4 ANKRD35 GARIN5A PURA C1orf52 RHOB TMEM200C SPMIP6 VPS53 CTDSP1 UNC5A
COL8A1 ZNF792 LSMEM1 ZNF784 ARHGEF35 CD72 PDIA6 PARP4 CS ZNF175 ARK2C UTP15 ALDH3A2 CD47 SLC36A4 DDX10 IKBKG SH3GLB2 CHST14 ADIPOR1 ORC5 RPSA2 MYO15B FAS SIAE
CADM1 FAM110A PRELID3A HACD4 RPL36 RBFOX3 ATP6V1C1

Gene list: STAC2
SH3 and cysteine rich domain 2.  (NCBI Entrez Gene Database, 342667)
